Organism: Homo sapiens
Source: Enrichr library Disease Perturbations from GEO
Set type: genes differentially expressed in disease samples or models against controls
Resource: http://www.ncbi.nlm.nih.gov/geo/

Up-regulated or higher (270):
ACADVL, AMPD2, ANXA6, AP1G2, ARHGAP4, ARPC3, ARRB2, ATF4, ATP5F1E, ATP5ME, ATP5MG, ATP5MJ, ATP5MK, ATP5PF, AUP1, BANF1, BCL2A1, BTG2, BTN3A2, C12orf57, C16orf54, C5AR1, CABIN1, CCL4, CCL5,
CCR7, CD2, CD27, CD3D, CD3E, CD52, CD74, CD79A, CD8A, CDC25B, CDK5RAP3, CDKN1B, CHCHD2, CHI3L1, CLASRP, COMMD6, COX6C, COX7A2, COX7C, COXFA4, CRIP1, CTSW, CXCL1, CXCL8, DCAF6,
DDX39B, DDX5, DENND2D, DENND4B, DGKA, DUSP1, DUSP6, DYNLL1, EEF1A1, EEF1A1P9, EEF2, EGR1, EIF1, EIF3E, EIF3H, EIF3K, EIF4A2, EIF4G2, ETS1, EVL, FCER1G, FCMR, FGL2, FLNA, FMNL1,
FOLR3, FOS, G0S2, G6PD, GAS5, GDI1, GIMAP2, GIMAP5, GIMAP7, GNLY, GYPC, GZMH, GZMM, HBA1, HBB, HBG2, HDAC1, HINT1, HMGN1, HMGN3, HNRNPA1, HNRNPA1P10, HNRNPA2B1, HNRNPA3, HNRNPH1,
HSP90AA1, HSPA8, IER2, IGKV1-5, IL2RG, IL32, IRF2BPL, IRF3, ITGAL, ITGB2-AS1, ITK, ITM2A, ITM2B, JCHAIN, JUND, LBH, LCK, LDHB, LDLRAP1, LENG8, LRCH4, LSP1, LUZP6, LYZ, MICAL1,
MIR1244-3, MSN, MT-ATP6, MT-CO1, MT-CO2, MT-ND2, MT-ND3, MT-ND4, MYL12B, MYOM2, NACA, NAP1L1, NCOA4, NDUFA1, NDUFB1, NDUFS5, NKG7, NLRC5, NOSIP, NPIPB5, NPM1, NRGN, NSA2, PABPC3, PARK7,
PFDN5, PFN1, PGGHG, PKD1P1, PKM, PLAAT4, PLAC8, PPBP, PPIA, PSMB4, PSME2, PTPRCAP, RACK1, RAP1B, RASGRP2, RGL2, RPL10A, RPL11, RPL12, RPL13A, RPL14, RPL17, RPL19, RPL21, RPL22,
RPL23, RPL23A, RPL24, RPL26, RPL27, RPL3, RPL30, RPL31, RPL32, RPL34, RPL35A, RPL36, RPL36A, RPL36AL, RPL37, RPL39, RPL4, RPL41, RPL5, RPL6, RPL7, RPL7A, RPL8, RPL9, RPLP1,
RPLP2, RPS12, RPS13, RPS14, RPS14P3, RPS15A, RPS16, RPS17, RPS18, RPS20, RPS21, RPS23, RPS24, RPS25, RPS26, RPS27, RPS27A, RPS29, RPS3, RPS3A, RPS4X, RPS4Y1, RPS5, RPS6, RPS7,
RPS8, RPSA, SARAF, SF3B1, SH3BGRL3, SKP1, SNHG1, SNHG6, SNRNP70, SNRPD2, SNRPG, SOD1, SPNS1, SRP14, SRP9, SRSF2, SRSF5, SYTL1, TAGLN2, TBC1D10C, TCF7, TCIRG1, TLE5, TMA7, TMC8,
TMEM258, TMSB4X, TNFAIP2, TOMM7, TPT1, TRAC, TRAJ17, TRBC1, TRIM28, UBA1, UBA52, UBP1, UCP2, UQCRB, UQCRH, UXT, WASH2P, WASH3P, ZFP36, ZYX

Down-regulated or lower (330):
ACSL1, ACTB, ACTG1, ACTN1, ADA2, ADAR, ADGRE1, ADM, AGTRAP, ALDH2, ALDOA, ANP32A, ANXA11, ANXA2, ANXA3, AOAH, AP1S2, APLP2, APMAP, AQP9, ARHGAP15, ARHGAP45, ARL6IP5, ARPC1B, ATP6V0B,
ATP6V0D1, ATP6V1A, ATP6V1B2, BASP1, BID, BRI3, C4BPA, CAB39, CAP1, CAT, CCR1, CCR2, CD14, CD177, CD55, CDA, CDC42SE2, CEBPB, CEBPD, CFD, CHIC2, CHST15, CKAP4, CLC, CLIC1,
CMTM2, CMTM6, COP1, CORO1A, COTL1, CPNE2, CPVL, CST7, CSTA, CSTB, CTSB, CTSH, CTSS, CXCR1, CXCR2, CYBA, CYSTM1, DEDD2, DEFA3, DENND5A, DGAT2, DHRS13, DYSF, EFHD2, EHD1,
EMB, EVI2B, F8A1, FCGR1BP, FCGR1CP, FCGR2A, FCGR3A, FCGR3B, FCN1, FFAR2, FLOT2, FPR1, FPR2, FRAT1, FRAT2, FTH1, FTH1P5, FTL, GABARAP, GABARAPL2, GAPDH, GCA, GLIPR2, GMFG, GNAI2,
GNB2, GNG5, GPX1, GRN, GYG1, H2AC19, H2AC6, H2BC12, H3-3B, H3P6, HCAR3, HCK, HEBP2, HEXB, HLA-DMB, HLA-DPA1, HLA-DQA1, HLA-DRB1, HLA-DRB3, HLA-DRB4, HLA-E, HLA-F, HLA-J, HSPA1A, HSPA1B,
HSPA6, ICAM3, IER3, IFI30, IFI6, IFIT1, IFIT2, IFIT3, IFITM1, IFITM2, IFITM3, IFNGR1, IFNGR2, IGF2R, IGHG2, IL18RAP, IL1B, IL1R2, IL6R, IQGAP1, IRF9, ISG15, ISG20, ITGAM, ITGB2,
JAML, JPT1, KANSL1-AS1, KCNJ2, KRT23, LAMP1, LAMTOR4, LAPTM4A, LAPTM5, LCP1, LGALS1, LGALS2, LILRA2, LILRA5, LINC01000, LINC01002, LITAF, LMBRD1, LMNB1, LOC100505937, LRG1, LTA4H, LTF, LYN, LYSMD2,
MAP1LC3B, MBOAT7, MBP, MCEMP1, METRNL, MME, MMP9, MNDA, MPEG1, MS4A6A, MSRB1, MX1, MX2, MXD1, MYD88, NAGK, NAMPT, NAPSB, NCF1, NCF1C, NCF2, NCF4, NDEL1, NFE2, NFIL3,
NFKBIA, NIBAN1, NINJ1, NMI, NOP10, NOP53, NQO2, OAT, OAZ1, OAZ2, PABPC1, PAPSS1, PCBP1, PGAM1, PGLYRP1, PGM1, PI3, PIK3CD, PIM3, PLBD1, PLEK, PLEKHO2, PLP2, PNRC1, POLR2J,
PPIB, PPP1R18, PRELID1, PREX1, PRKCD, PROK2, PRSS33, PSAP, PSMB3, PSMB9, PTAFR, PTTG1IP, PYCARD, PYGL, QPCT, R3HDM4, RAB27A, RAB31, RAB5IF, RAB8A, RABAC1, RAC1, RAC2, RALB, RASSF2,
RASSF5, RBP7, RFLNB, RGL4, RGS18, RGS19, RHOA, RHOG, RNASE2, RNASEK, RNF13, RNF149, RPL18AP3, RPLP0, RPS2, RTN3, RYBP, S100A11, S100A12, S100A8, S100A9, S100P, SDCBP, SECTM1, SELL,
SERINC3, SERPINB1, SH3GLB1, SIGLEC10, SIGLEC5, SLA, SLC25A6, SLC2A14, SLC2A3, SLPI, SMCO4, SNX3, SORL1, SQOR, SRGN, TALDO1, TCL1A, TDP2, TGFBI, THEMIS2, TIMP1, TIMP2, TKT, TLR2, TLR8,
TMBIM4, TMBIM6, TMEM140, TMEM50A, TMSB10, TNFAIP6, TNFRSF1A, TNFRSF1B, TNFSF10, TNFSF13B, TPD52L2, TREM1, TSEN34, TSPO, TUBA1A, TUBA1B, TUBA1C, TXNIP, TYROBP, UBC, UBE2R2, UBN1, VAMP3, VCAN, VIM,
VNN2, VSIR, WARS1, XPO6, YBX1

Set: autism spectrum disorder DOID-0060041 human GSE25507 sample 1026
Study: GSE25507
